Organism: Homo sapiens
Source: Harmonizome dataset Tahoe Therapeutics Tahoe 100M Perturbation Atlas
Set type: drug perturbation
Association: gene-drug perturbation associations by differential expression of gene following drug perturbation
Measurement: gene expression by RNA-seq

Increased expression (100):
- HSP90B1 (heat shock protein 90 beta family member 1)
- HSP90AB1 (heat shock protein 90 alpha family class B member 1)
- HSPA5 (heat shock protein family A (Hsp70) member 5)
- GAPDH (glyceraldehyde-3-phosphate dehydrogenase)
- GPRC5A (G protein-coupled receptor class C group 5 member A)
- CANX (calnexin)
- TOP2A (DNA topoisomerase II alpha)
- ANLN (anillin, actin binding protein)
- VCL (vinculin)
- NPM1 (nucleophosmin 1)
- ERRFI1 (ERBB receptor feedback inhibitor 1)
- APLP2 (amyloid beta precursor like protein 2)
- LDHA (lactate dehydrogenase A)
- CALM2 (calmodulin 2)
- TSC22D2 (TSC22 domain family member 2)
- SMC4 (structural maintenance of chromosomes 4)
- HMGB2 (high mobility group box 2)
- TRIO (trio Rho guanine nucleotide exchange factor)
- DIAPH3 (diaphanous related formin 3)
- PTMA (prothymosin alpha)
- CALR (calreticulin)
- ARHGAP29 (Rho GTPase activating protein 29)
- ECT2 (epithelial cell transforming 2)
- RAD21 (RAD21 cohesin complex component)
- NEDD4L (NEDD4 like E3 ubiquitin protein ligase)
- HIF1A (hypoxia inducible factor 1 subunit alpha)
- PHF3 (PHD finger protein 3)
- KDM3A (lysine demethylase 3A)
- ITGA2 (integrin subunit alpha 2)
- PGK1 (phosphoglycerate kinase 1)
- PCLO (piccolo presynaptic cytomatrix protein)
- AHNAK (AHNAK nucleoprotein)
- FXR1 (FMR1 autosomal homolog 1)
- KRT17 (keratin 17)
- ARL6IP1 (ARL6 interacting reticulophagy regulator 1)
- CENPF (centromere protein F)
- MKI67 (marker of proliferation Ki-67)
- RPS3 (ribosomal protein S3)
- ANXA2 (annexin A2)
- ENO1 (enolase 1)
- INTS6 (integrator complex subunit 6)
- ABTB2 (ankyrin repeat and BTB domain containing 2)
- OGA (O-GlcNAcase)
- LIMA1 (LIM domain and actin binding 1)
- RLF (RLF zinc finger)
- CKAP5 (cytoskeleton associated protein 5)
- MACF1 (microtubule actin crosslinking factor 1)
- RPL23 (ribosomal protein L23)
- HNRNPH1 (heterogeneous nuclear ribonucleoprotein H1)
- SPAG9 (sperm associated antigen 9)
- KIF5B (kinesin family member 5B)
- NRIP1 (nuclear receptor interacting protein 1)
- DYNC1H1 (dynein cytoplasmic 1 heavy chain 1)
- EPCAM (epithelial cell adhesion molecule)
- TMSB4X (thymosin beta 4 X-linked)
- PTK2 (protein tyrosine kinase 2)
- PPP6R3 (protein phosphatase 6 regulatory subunit 3)
- EFNA5 (ephrin A5)
- DCBLD2 (discoidin, CUB and LCCL domain containing 2)
- SERINC1 (serine incorporator 1)
- ITGB1 (integrin subunit beta 1)
- EZR (ezrin)
- GOLGA4 (golgin A4)
- HNRNPA2B1 (heterogeneous nuclear ribonucleoprotein A2/B1)
- LAMC2 (laminin subunit gamma 2)
- HSPD1 (heat shock protein family D (Hsp60) member 1)
- CTNNA1 (catenin alpha 1)
- SDC4 (syndecan 4)
- RACK1 (receptor for activated C kinase 1)
- NUCKS1 (nuclear casein kinase and cyclin dependent kinase substrate 1)
- BZW1 (basic leucine zipper and W2 domains 1)
- WWC1 (WW and C2 domain containing 1)
- RYK (receptor like tyrosine kinase)
- NFIB (nuclear factor I B)
- COPB1 (coat protein complex I subunit beta 1)
- MBNL1 (muscleblind like splicing regulator 1)
- OSBPL3 (oxysterol binding protein like 3)
- TPX2 (TPX2 microtubule nucleation factor)
- BIRC3 (baculoviral IAP repeat containing 3)
- CMTM7 (CKLF like MARVEL transmembrane domain containing 7)
- ATP6V1A (ATPase H+ transporting V1 subunit A)
- CXADR (CXADR cell adhesion molecule)
- YWHAE (tyrosine 3-monooxygenase/tryptophan 5-monooxygenase activation protein epsilon)
- SEPTIN7 (septin 7)
- PUM1 (pumilio RNA binding family member 1)
- PLK2 (polo like kinase 2)
- SHROOM3 (shroom family member 3)
- CTNND1 (catenin delta 1)
- KRT8 (keratin 8)
- ACSL3 (acyl-CoA synthetase long chain family member 3)
- KRT18 (keratin 18)
- ETS1 (ETS proto-oncogene 1, transcription factor)
- STAG2 (STAG2 cohesin complex component)
- CAVIN1 (caveolae associated protein 1)
- TMF1 (TATA element modulatory factor 1)
- ERC1 (ELKS/RAB6-interacting/CAST family member 1)
- ATP1B1 (ATPase Na+/K+ transporting subunit beta 1)
- PDIA3 (protein disulfide isomerase family A member 3)
- ATP13A3 (ATPase 13A3)
- TNFRSF21 (TNF receptor superfamily member 21)

Decreased expression (100):
- HMGA1 (high mobility group AT-hook 1)
- IGFBP3 (insulin like growth factor binding protein 3)
- LOC102724023 (glutamine amidotransferase class 1 domain containing 3B)
- FTH1 (ferritin heavy chain 1)
- FN1 (fibronectin 1)
- POTEF (POTE ankyrin domain family member F)
- PABPC1 (poly(A) binding protein cytoplasmic 1)
- ACTG1 (actin gamma 1)
- MUC4 (mucin 4, cell surface associated)
- MAML2 (mastermind like transcriptional coactivator 2)
- JUP (junction plakoglobin)
- FUT8 (fucosyltransferase 8)
- LMO7 (LIM domain 7)
- MUC16 (mucin 16, cell surface associated)
- LAMA4 (laminin subunit alpha 4)
- RNF213 (ring finger protein 213)
- VEGFA (vascular endothelial growth factor A)
- TJP1 (tight junction protein 1)
- RPS6 (ribosomal protein S6)
- C3 (complement C3)
- F3 (coagulation factor III, tissue factor)
- TPM4 (tropomyosin 4)
- SERPINB1 (serpin family B member 1)
- GRB10 (growth factor receptor bound protein 10)
- SULF2 (sulfatase 2)
- MYO1E (myosin IE)
- MX2 (MX dynamin like GTPase 2)
- EMP1 (epithelial membrane protein 1)
- INPP4B (inositol polyphosphate-4-phosphatase type II B)
- CD55 (CD55 molecule (Cromer blood group))
- AGAP1 (ArfGAP with GTPase domain, ankyrin repeat and PH domain 1)
- BRD4 (bromodomain containing 4)
- IGF2BP2 (insulin like growth factor 2 mRNA binding protein 2)
- HERC4 (HECT and RLD domain containing E3 ubiquitin protein ligase 4)
- ARHGEF3 (Rho guanine nucleotide exchange factor 3)
- MBOAT2 (membrane bound glycerophospholipid O-acyltransferase 2)
- PLAUR (plasminogen activator, urokinase receptor)
- SORBS2 (sorbin and SH3 domain containing 2)
- TIMP2 (TIMP metallopeptidase inhibitor 2)
- NDRG1 (N-myc downstream regulated 1)
- FNBP4 (formin binding protein 4)
- ESYT2 (extended synaptotagmin 2)
- EGR1 (early growth response 1)
- CLDN4 (claudin 4)
- SVIL (supervillin)
- SYT14 (synaptotagmin 14)
- MEF2A (myocyte enhancer factor 2A)
- CLIP4 (CAP-Gly domain containing linker protein family member 4)
- TMOD3 (tropomodulin 3)
- ERC2 (ELKS/RAB6-interacting/CAST family member 2)
- BLZF1 (basic leucine zipper nuclear factor 1)
- ADAMTS9 (ADAM metallopeptidase with thrombospondin type 1 motif 9)
- CD44 (CD44 molecule (IN blood group))
- CCND1 (cyclin D1)
- KDM2A (lysine demethylase 2A)
- RPL35A (ribosomal protein L35a)
- NEDD9 (neural precursor cell expressed, developmentally down-regulated 9)
- RICTOR (RPTOR independent companion of MTOR complex 2)
- GBE1 (1,4-alpha-glucan branching enzyme 1)
- DLG1 (discs large MAGUK scaffold protein 1)
- SNX9 (sorting nexin 9)
- DOCK9 (dedicator of cytokinesis 9)
- ALDH1A3 (aldehyde dehydrogenase 1 family member A3)
- JARID2 (jumonji and AT-rich interaction domain containing 2)
- ASS1 (argininosuccinate synthase 1)
- OXSR1 (oxidative stress responsive kinase 1)
- HLA-B (major histocompatibility complex, class I, B)
- ZHX2 (zinc fingers and homeoboxes 2)
- BACE2 (beta-secretase 2)
- SOX4 (SRY-box transcription factor 4)
- LIPH (lipase H)
- DUSP5 (dual specificity phosphatase 5)
- LAMA5 (laminin subunit alpha 5)
- ERBIN (erbb2 interacting protein)
- MACC1 (MET transcriptional regulator MACC1)
- GULP1 (GULP PTB domain containing engulfment adaptor 1)
- PPARD (peroxisome proliferator activated receptor delta)
- WARS1 (tryptophanyl-tRNA synthetase 1)
- KDM5B (lysine demethylase 5B)
- RALA (RAS like proto-oncogene A)
- FMNL2 (formin like 2)
- FTL (ferritin light chain)
- CCNL1 (cyclin L1)
- PTPRK (protein tyrosine phosphatase receptor type K)
- TNFSF10 (TNF superfamily member 10)
- EFNB2 (ephrin B2)
- ZSWIM6 (zinc finger SWIM-type containing 6)
- PLEKHA5 (pleckstrin homology domain containing A5)
- BACH2 (BACH transcriptional regulator 2)
- N4BP2L2 (NEDD4 binding protein 2 like 2)
- HLA-A (major histocompatibility complex, class I, A)
- IFI27 (interferon alpha inducible protein 27)
- ARID1B (AT-rich interaction domain 1B)
- PTPRG (protein tyrosine phosphatase receptor type G)
- ARIH1 (ariadne RBR E3 ubiquitin protein ligase 1)
- RAB11FIP1 (RAB11 family interacting protein 1)
- RAPGEF2 (Rap guanine nucleotide exchange factor 2)
- NPEPPS (aminopeptidase puromycin sensitive)
- SLCO3A1 (solute carrier organic anion transporter family member 3A1)
- CDYL (chromodomain Y like)

Set: Loperamide (hydrochloride)_Panc 03.27
Loperamide (hydrochloride) perturbation in Panc 03.27 cell line (Tahoe Therapeutics)
